CPC013 NPC 24H-np-009169-10.0
Homo sapiens, Enrichr library LINCS L1000 Chem Pert

Set type: genes differentially expressed after treatment with a drug or compound
Resource: https://clue.io/

Up-regulated or higher (65):
ACOX3, ADH5, ADM, AGK, ANP32E, ASB4, ASMTL, ASRGL1, ATN1, BBIP1, BHMT2, CACNB2, CCL17, CCL25, CCND2, CDC40, CDH3, CDHR1, CEP76, CHD5, CIB2, CPED1, CRADD, CRBN, CROCC,
CYP3A43, DBH, DCLK1, DDX31, DTL, ECD, EI24, ERLIN1, ESR1, EXO5, FSD1, GFI1, GJB3, HSPA1L, IL16, KLHL9, LAP3, MPZL1, MVB12B, NR0B1, NR0B2, NUDT9, P4HA2, PCBD1, PCCB,
PMAIP1, PRKAG2, PRKCH, PSMD10, PTK2B, RAD50, RBM15B, RRP8, SCCPDH, SLC27A3, TAF1A, TJAP1, YME1L1, ZNF821, ZNF83

Down-regulated or lower (92):
ABCE1, ACTB, ACTR5, ADAR, ADCK2, ALDH9A1, ALDOA, ANGPT2, ANXA11, APRT, ARMC8, ASPH, ATP5MJ, BAD, BBX, BMAL1, BTN3A1, C2CD2, C6orf47, C6orf62, CALR, CALY, CASK, CASP3, CAT,
CBFA2T2, CD8A, CD8B, CDC14B, CDC16, CDC27, CELSR3, CES3, CIAO3, CLEC1B, CLINT1, COA1, COCH, COLGALT2, COX7A2, DEGS1, DHRS2, DNPH1, DPY19L2P2, DUSP3, DYNC1LI2, ECPAS, EHD2, EML3, EPS15,
ESRRA, ETF1, ETHE1, FBXL12, FGFR2, GAPDH, GFI1B, GPLD1, GPRASP3, HADHB, HNRNPL, HSPG2, IFT81, IGLV6-57, KIAA0319L, KIF17, KIFBP, KNOP1, LPCAT4, LSR, MYL9, NAV2, NENF, NR2E3, NTRK2,
PIP4K2B, PPP1R13B, PROM1, PTK2, PTPRC, PVR, RRN3, RUVBL1, STAMBP, STAT5B, TBC1D16, TIMM17B, ZC2HC1C, ZNF783, ZNF79, ZNHIT2, ZNHIT6
